# CPC004 VCAP 6H-rottlerin-10.0

Organism: Homo sapiens
Source: Enrichr library LINCS L1000 Chem Pert
Set type: genes differentially expressed after treatment with a drug or compound
Resource: https://clue.io/

Up-regulated or higher (22):
NOTCH1, LILRB3, DLGAP1, GRM5, ERBB3, ZNF821, CHD8, DSG2, SRCAP, CAPN10, GINS3, ATXN10, CLEC16A, PDE4DIP, ADSS2, BATF, LHFPL6, APEH, SCYL3, ATRAID, KAT8, HESX1

Down-regulated or lower (11):
ANXA2P2, APOE, ARMH3, ATXN2L, CEP135, GATA3, HMBS, IARS2, MLLT11, RELB, SNTB2
